Tirabrutinib (hydrochloride)_HepG2/C3A
Homo sapiens, Harmonizome dataset Tahoe Therapeutics Tahoe 100M Perturbation Atlas

Tirabrutinib (hydrochloride) perturbation in HepG2/C3A cell line (Tahoe Therapeutics)

Set type: drug perturbation
Association: gene-drug perturbation associations by differential expression of gene following drug perturbation
Measurement: gene expression by RNA-seq

Increased expression (100):
- IGF2 (insulin like growth factor 2)
- SERPINE1 (serpin family E member 1)
- C3 (complement C3)
- FN1 (fibronectin 1)
- EEF2 (eukaryotic translation elongation factor 2)
- IGFBP1 (insulin like growth factor binding protein 1)
- HSP90AB1 (heat shock protein 90 alpha family class B member 1)
- DSPP (dentin sialophosphoprotein)
- SPTBN1 (spectrin beta, non-erythrocytic 1)
- TF (transferrin)
- SOD2 (superoxide dismutase 2)
- BHLHE40 (basic helix-loop-helix family member e40)
- DDIT4 (DNA damage inducible transcript 4)
- SERPINA3 (serpin family A member 3)
- HSP90AA1 (heat shock protein 90 alpha family class A member 1)
- ERRFI1 (ERBB receptor feedback inhibitor 1)
- DNAJB1 (DnaJ heat shock protein family (Hsp40) member B1)
- HSPD1 (heat shock protein family D (Hsp60) member 1)
- TNFAIP3 (TNF alpha induced protein 3)
- APOB (apolipoprotein B)
- MYH9 (myosin heavy chain 9)
- PEG3 (paternally expressed 3)
- ICAM1 (intercellular adhesion molecule 1)
- VEGFA (vascular endothelial growth factor A)
- CCL20 (C-C motif chemokine ligand 20)
- FTH1 (ferritin heavy chain 1)
- MCL1 (MCL1 apoptosis regulator, BCL2 family member)
- ATP1B1 (ATPase Na+/K+ transporting subunit beta 1)
- ITGA2 (integrin subunit alpha 2)
- APLP2 (amyloid beta precursor like protein 2)
- FOS (Fos proto-oncogene, AP-1 transcription factor subunit)
- TCIM (transcriptional and immune response regulator)
- FBF1 (Fas binding factor 1)
- NEDD9 (neural precursor cell expressed, developmentally down-regulated 9)
- NAP1L1 (nucleosome assembly protein 1 like 1)
- JMJD1C (jumonji domain containing 1C)
- FOSB (FosB proto-oncogene, AP-1 transcription factor subunit)
- CALM2 (calmodulin 2)
- EIF3A (eukaryotic translation initiation factor 3 subunit A)
- RPL3 (ribosomal protein L3)
- TNS1 (tensin 1)
- CRY1 (cryptochrome circadian regulator 1)
- GABBR1 (gamma-aminobutyric acid type B receptor subunit 1)
- PRRC2C (proline rich coiled-coil 2C)
- HSPH1 (heat shock protein family H (Hsp110) member 1)
- MAN1A1 (mannosidase alpha class 1A member 1)
- PPP1R15A (protein phosphatase 1 regulatory subunit 15A)
- SFTPA2 (surfactant protein A2)
- DSCAM (DS cell adhesion molecule)
- APOA1 (apolipoprotein A1)
- TNIP1 (TNFAIP3 interacting protein 1)
- SPATA13 (spermatogenesis associated 13)
- SEPTIN9 (septin 9)
- DNAJA1 (DnaJ heat shock protein family (Hsp40) member A1)
- CSDE1 (cold shock domain containing E1)
- GDF15 (growth differentiation factor 15)
- TPT1 (tumor protein, translationally-controlled 1)
- NFKBIA (NFKB inhibitor alpha)
- ACSL4 (acyl-CoA synthetase long chain family member 4)
- SOX9 (SRY-box transcription factor 9)
- ATF3 (activating transcription factor 3)
- CLU (clusterin)
- EFNA1 (ephrin A1)
- ADM (adrenomedullin)
- EZR (ezrin)
- DDX5 (DEAD-box helicase 5)
- JAK1 (Janus kinase 1)
- SYNE1 (spectrin repeat containing nuclear envelope protein 1)
- BIRC3 (baculoviral IAP repeat containing 3)
- APP (amyloid beta precursor protein)
- HSPA8 (heat shock protein family A (Hsp70) member 8)
- AMBP (alpha-1-microglobulin/bikunin precursor)
- YWHAZ (tyrosine 3-monooxygenase/tryptophan 5-monooxygenase activation protein zeta)
- RPL19 (ribosomal protein L19)
- EIF4A2 (eukaryotic translation initiation factor 4A2)
- HNRNPU (heterogeneous nuclear ribonucleoprotein U)
- ANKRD1 (ankyrin repeat domain 1)
- SESTD1 (SEC14 and spectrin domain containing 1)
- MATR3 (matrin 3)
- SMAD3 (SMAD family member 3)
- HNRNPA2B1 (heterogeneous nuclear ribonucleoprotein A2/B1)
- CALR (calreticulin)
- RPS3 (ribosomal protein S3)
- CP (ceruloplasmin)
- PLEC (plectin)
- RPS4X (ribosomal protein S4 X-linked)
- KDM3B (lysine demethylase 3B)
- KIF5B (kinesin family member 5B)
- HSPA1A (heat shock protein family A (Hsp70) member 1A)
- RYBP (RING1 and YY1 binding protein)
- PEG10 (paternally expressed 10)
- GOLGB1 (golgin B1)
- INTS6 (integrator complex subunit 6)
- HIVEP2 (HIVEP zinc finger 2)
- TM9SF3 (transmembrane 9 superfamily member 3)
- TPM3 (tropomyosin 3)
- SERINC1 (serine incorporator 1)
- YWHAE (tyrosine 3-monooxygenase/tryptophan 5-monooxygenase activation protein epsilon)
- SPTAN1 (spectrin alpha, non-erythrocytic 1)
- FNDC3B (fibronectin type III domain containing 3B)

Decreased expression (100):
- SERPINA1 (serpin family A member 1)
- MT2A (metallothionein 2A)
- PLCB1 (phospholipase C beta 1)
- TIMP1 (TIMP metallopeptidase inhibitor 1)
- AKAP12 (A-kinase anchoring protein 12)
- APOA2 (apolipoprotein A2)
- DCBLD2 (discoidin, CUB and LCCL domain containing 2)
- FRMD5 (FERM domain containing 5)
- ZMYND8 (zinc finger MYND-type containing 8)
- DOCK4 (dedicator of cytokinesis 4)
- MAML2 (mastermind like transcriptional coactivator 2)
- EHBP1 (EH domain binding protein 1)
- DLC1 (DLC1 Rho GTPase activating protein)
- ENO1 (enolase 1)
- HMGA1 (high mobility group AT-hook 1)
- PLIN2 (perilipin 2)
- STAT1 (signal transducer and activator of transcription 1)
- ZBTB20 (zinc finger and BTB domain containing 20)
- MRTFA (myocardin related transcription factor A)
- SPATS2L (spermatogenesis associated serine rich 2 like)
- TMSB10 (thymosin beta 10)
- ELL2 (elongation factor for RNA polymerase II 2)
- ROBO1 (roundabout guidance receptor 1)
- ITGAV (integrin subunit alpha V)
- UBE2D2 (ubiquitin conjugating enzyme E2 D2)
- KIZ (kizuna centrosomal protein)
- TMEM123 (transmembrane protein 123)
- SNTB1 (syntrophin beta 1)
- FNDC3A (fibronectin type III domain containing 3A)
- SAMD4A (sterile alpha motif domain containing 4A)
- RPLP1 (ribosomal protein lateral stalk subunit P1)
- GAPDH (glyceraldehyde-3-phosphate dehydrogenase)
- RERE (arginine-glutamic acid dipeptide repeats)
- MAP4K3 (mitogen-activated protein kinase kinase kinase kinase 3)
- ABTB3 (ankyrin repeat and BTB domain containing 3)
- PIK3C2A (phosphatidylinositol-4-phosphate 3-kinase catalytic subunit type 2 alpha)
- EXT1 (exostosin glycosyltransferase 1)
- VCL (vinculin)
- RAB6A (RAB6A, member RAS oncogene family)
- KCMF1 (potassium channel modulatory factor 1)
- SRGAP1 (SLIT-ROBO Rho GTPase activating protein 1)
- VEZT (vezatin, adherens junctions transmembrane protein)
- TRAM1 (translocation associated membrane protein 1)
- SCN9A (sodium voltage-gated channel alpha subunit 9)
- CAMTA1 (calmodulin binding transcription activator 1)
- SLC38A2 (solute carrier family 38 member 2)
- KDM3A (lysine demethylase 3A)
- FARP1 (FERM, ARH/RhoGEF and pleckstrin domain protein 1)
- RPL35A (ribosomal protein L35a)
- GPC6 (glypican 6)
- MALT1 (MALT1 paracaspase)
- PCBP2 (poly(rC) binding protein 2)
- MAP4K4 (mitogen-activated protein kinase kinase kinase kinase 4)
- FAM135A (family with sequence similarity 135 member A)
- EIF4G3 (eukaryotic translation initiation factor 4 gamma 3)
- RALGAPA2 (Ral GTPase activating protein catalytic subunit alpha 2)
- ARHGAP18 (Rho GTPase activating protein 18)
- VPS54 (VPS54 subunit of GARP complex)
- ARHGEF18 (Rho/Rac guanine nucleotide exchange factor 18)
- ITPR2 (inositol 1,4,5-trisphosphate receptor type 2)
- RPS21 (ribosomal protein S21)
- KDM4C (lysine demethylase 4C)
- PTTG1IP (PTTG1 interacting protein)
- KIF1B (kinesin family member 1B)
- DST (dystonin)
- MARCKS (myristoylated alanine rich protein kinase C substrate)
- PCGF5 (polycomb group ring finger 5)
- RPL34 (ribosomal protein L34)
- ISG15 (ISG15 ubiquitin like modifier)
- USP34 (ubiquitin specific peptidase 34)
- RPS25 (ribosomal protein S25)
- GMDS (GDP-mannose 4,6-dehydratase)
- CAPZB (capping actin protein of muscle Z-line subunit beta)
- AFDN (afadin, adherens junction formation factor)
- IFI6 (interferon alpha inducible protein 6)
- MACF1 (microtubule actin crosslinking factor 1)
- ITGB5 (integrin subunit beta 5)
- PFN1 (profilin 1)
- MT1X (metallothionein 1X)
- RBMS1 (RNA binding motif single stranded interacting protein 1)
- RPL39 (ribosomal protein L39)
- N4BP1 (NEDD4 binding protein 1)
- RPL28 (ribosomal protein L28)
- PRKCA (protein kinase C alpha)
- TPM4 (tropomyosin 4)
- ROCK2 (Rho associated coiled-coil containing protein kinase 2)
- BNIP3 (BCL2 interacting protein 3)
- LPIN2 (lipin 2)
- FOXP1 (forkhead box P1)
- ACTR3 (actin related protein 3)
- LRRC1 (leucine rich repeat containing 1)
- DENND1A (DENN domain containing 1A)
- FAM162A (family with sequence similarity 162 member A)
- PHF21A (PHD finger protein 21A)
- TRIO (trio Rho guanine nucleotide exchange factor)
- ETFB (electron transfer flavoprotein subunit beta)
- HSP90B1 (heat shock protein 90 beta family member 1)
- OSBPL10 (oxysterol binding protein like 10)
- TM4SF1 (transmembrane 4 L six family member 1)
- RPLP0 (ribosomal protein lateral stalk subunit P0)
